# KATNB1

Organism: Homo sapiens
Source: CM4AI KOLF21J CRISPRi Gene Perturbation Atlas, Harmonizome

Up-regulated genes (211):
H2BC3, ARMCX5-GPRASP2, RHOXF2, SUN3, SEC62, VSIR, OLIG2, PAX7, DIO3, SERPINB3, C8orf48, RNF222, TCERG1, ITGAL, LGR5, VGLL4, SLC32A1, WNK1, ISL1, MYO3A, C1QL4, PLCH2, CPB2, TMPPE, SMIM17,
SCARA5, CASP5, UPK3B, SLC46A2, PODN, TRIM21, CHRDL2, DMP1, ZEB2, OR51M1, SLC26A4, SLC35B2, C2CD4B, NPIPA7, PHOSPHO2-KLHL23, ANXA2R, ARK2C, SSTR4, C1orf87, FHL5, FCRL2, KCNIP3, MPPED1, MLEC, CTSW,
ITGAD, TPSB2, TRPT1, MAG, SUCO, SPINK13, HELT, CD3G, GRTP1, ZNF541, ASAH2, SLC23A1, STMND1, TMPRSS5, TTLL2, C6orf136, LRRC15, CD1C, ZNF132, CXCL16, KLF17, PRODH2, SLC25A2, CYP26B1, CDH5,
GP1BB, STK17A, IQUB, SH3TC1, SP140, CASP4, FXYD4, CFAP45, ANKRD34A, TTLL9, SMYD1, TCERG1L, RIN3, UBXN11, NRSN1, TRADD, ENTPD8, ADAR, PLN, G6PC1, SPATA22, ZNF638, MUCL1, LOC112694756, OR6B1,
GJB1, PRDM13, FLI1, HIGD1C, DDTL, KCNA1, SYT7, IL20RA, LINGO2, NRAP, TLR1, WDR64, HEPACAM, DUSP8, PACSIN2, MAGEB2, AGT, IL1B, CXCR5, IL2RG, CHRD, GJA3, SIRPB2, PSTPIP2, OR14A2,
SSTR3, CDKN2C, TPH1, C20orf144, DRP2, NPPA, CNTNAP4, KCNC2, RBMXL2, TTC7B, C1orf141, NFILZ, CACNA1S, CD80, APOH, CHCHD10, MYOZ2, CORO1B, PCDHGB3, TAF7L, LEUTX, SLC5A9, PCDHA11, ZNF208, TMIGD2,
GPR142, KRT18, SLC1A2, DHX15, PDE6A, PSG3, MGAT4D, HPS4, SERPIND1, FUT6, CSNK2A3, SLC16A13, RNASE7, CDYL2, GABRA4, ALDOB, CHCT1, PCDHGA4, KLHL38, TNFSF4, SLC1A6, GOLGA6L2, PCSK7, KSR2, CFB,
DNAJC22, LHX2, PSORS1C1, C5orf46, LPA, ATOH7, NLRP6, ERAP2, PLEKHA8, RCBTB1, LOXL4, ABAT, GPR85, RIPK3, NPIPA8, AQP7, RTL9, CLEC19A, CCR6, PIK3C2G, B4GALNT2, ALKBH6, VN1R1, IGFL3, TG,
GPR37L1, CHAD, CCDC83, DDX25, HOATZ, SMAD9, CYP3A43, UBL7, ZNF596, SIGLEC1, STK40
